Silenced gene: NTMT1
Species: Homo sapiens
Database: CM4AI KOLF21J CRISPRi Gene Perturbation Atlas, Harmonizome

Up-regulated genes (235):
ABRA, ACE2, ACSL5, ACVRL1, ADA, ADAMDEC1, AKAP14, ANGPTL3, ANKRD62, ANKRD65, ANXA8, APOB, APOD, ASB18, ASIC3, B3GALT2, BAHCC1, BAK1, BATF, BOP1, BPIFC, C17orf78, C4BPA, C7, C8orf48,
CACNA1S, CAMK2A, CBLIF, CBR1, CCN6, CCSER1, CD5, CD79A, CEACAM16, CELF3, CELF6, CEP19, CEP85L, CFAP206, CFP, CHCHD2, CHRNA10, CLDN34, CLDN5, CLDND1, CLEC1A, CLEC20A, CLEC7A, CNTN1, COLGALT2,
COMMD1, CRHR1, CSAG2, CSNK1G3, CST11, CTHRC1, CTSS, CUL1, CXorf65, CYP26A1, CYP4Z1, DDTL, DEFB106B, DEFB124, DISP2, DLL3, DLX5, DMBX1, DNAH9, DNAJC17, DOK7, DUOX2, DUXB, ELFN2, ELOVL5,
EMCN, EVC2, F2RL3, F9, FAM161B, FAM228A, FAM240C, FAM3D, FAM90A26, FCGR2B, FGL2, FOXA2, FRMPD2, FXYD2, GAPT, GATA6, GGT6, GJC2, GLP2R, GLYAT, GML, GNB2, GOLGA8N, GPR151, GPR75-ASB3,
GSDMC, GSTA2, GTF3C2, GUCY2D, H2BC21, HAL, HAVCR1, HGFAC, HTD2, IL4, INSR, IQCJ, ISLR, ITGAL, ITGBL1, JMJD6, KCNIP3, KCTD19, KHDC1L, KLK3, KLK7, KRT15, LAMP3, LBX2, LCN15,
LMOD3, LOC107986837, LOC124906010, LRCOL1, LRRC25, LRRC46, LRRC74A, LST1, MAG, MBOAT4, MIP, MORC1, MR1, MRLN, MS4A4A, MYL10, MYO1G, NDUFAB1, NIM1K, NOX1, NR4A3, OCM, OR1A1, OR2A1, OR2A12,
OR2L2, OR6F1, P2RY13, P2RY6, P2RY8, PANO1, PCDHA5, PCDHB1, PCDHB11, PDCD7, PDZD9, PGBD4, PHB1, PIAS1, PIWIL1, PLA2G5, POF1B, PRKAG3, PRM1, PRR20G, PSMA7, PSMD10, PYDC5, RAC3, RANBP3L,
RBM12B, RBM5, REP15, RGCC, RGL2, RNASE6, RXRG, SEC24B, SIGLEC1, SIRPB1, SLAMF7, SLC10A4, SLC22A16, SLC22A24, SLC25A41, SLC2A13, SLC38A3, SLC6A1, SLC6A17, SLC6A4, SLCO1C1, SLFN11, SLX1B, SNORC, SPATS1,
SPDYC, SPEM2, SPINK1, SPMIP2, SRARP, SSTR3, SUCLA2, SULT1B1, TBC1D21, TBX5, TCIM, TCN1, TINAG, TMEM171, TMEM235, TMEM272, TMEM275, TMEM31, TP63, TPH2, TPPP, TRIM15, TRPV6, TSPAN8, UGT1A8,
UPK1B, UTS2, VN1R1, VWA3B, XCR1, ZAR1, ZFP92, ZNF396, ZNF81, ZNF99
